# GSE255432 6 V 0 IMEGLIMIN MOUSE

Organism: Mus musculus
Source: Enrichr library RummaGEO DrugPerturbations 2025
Set type: genes differentially expressed after treatment with a drug or compound
Resource: https://rummageo.com/

Up-regulated or higher (953):
Ptpn11 Rnf150 Bcam Dynll1 Ptges2 Evi5l Prxl2a Clstn1 Cyth3 Tspan17 Galr1 Mpp2 Hadhb Mapk3 Slc43a2 Abcb9 Crtap Slc35a4 Tesk1 Gpx4 Cox4i1 Plscr4 Rab34 Akr1b1 Aoc3
Slc25a42 Tmem80 Cd34 Prelid3b Clybl Ankrd40 Impa2 Ecm2 Cntnap1 Ctbp1 Mrpl34 Fundc2 Acot9 Cox6c Rspo4 Lgals1 Exoc6b Nid1 Abcb1b Ccdc88a Amz2 Prrg3 Lamtor3 Mcrs1 Htra2
Celf2 Msn Mrpl2 Fastk Atp5f1e Cidea Mcee Bscl2 Slc25a11 Rab12 Samm50 Hoxa4 Bicd2 Pkn1 Mtch2 Bcap31 Iqsec1 Ptcd1 Lgals4 Mrps23 Ca4 Ehd2 H6pd Mthfd2l Meox1
Ogdh Chchd6 Tmem70 Luzp2 Ahnak Tafazzin Pofut2 fh Aldoa Adgre5 Ppip5k1 Mark2 Ptpa Arhgef1 Plbd1 Cpt2 Cmc2 Sccpdh Pigq Mdh2 Coq2 Blcap Pkd1 Prkd1 Maneal Gls
Chpt1 Cyc1 Dctn1 Hoxd4 Atp5mg Gnb1 Akap7 Tufm Anp32e Abcb8 Card19 Atp5po Lipe Adprh Plcd1 Chl1 Scn7a Uqcrfs1 Uqcrq Ndufa7 App Ezh1 Plekhm1 Tspan3 Krt36
Arhgef6 Atp5f1b Adissp Lrrc27 Zbtb4 Fam234a Tmem74b Isca2 Anxa2 Atp5f1a Tcf12 Stx12 Fsd1l Cdkn2c Wwc2 Coq9 Slc22a3 Ablim1 Htra1 Sod2 Nphp1 Pnpla2 Phospho1 Cmc1 Cyb5r1
Sun1 Pdrg1 Or51e2 Lzts2 Prrt2 Rdh13 Tcf7l2 Trappc2l Ndufc1 Ppic Aco2 Mfge8 Cavin2 Ndufc2 Eif3l Ap1g2 Fabp4 Ywhab Coxfa4 Arl2bp Prr32 Ltbp3 Utrn Elovl4 Clic4
Acadl Abcc1 Chkb C1qtnf12 Acvr1c Apol6 Kcna5 Mrps9 Cbfa2t3 Cox4i2 Phf20 Capn2 Cryzl1 Pla2g2e Plcb3 Mcur1 Vegfa Ppp1r14b Slc39a13 Tspan13 Fuom Cox7a2 Mrpl51 Notch3 Sgta
Pitpnm1 Itpkb Grina Prelp St8sia6 Crat Msrb3 Eci1 Add3 Decr1 Dyrk4 Adam15 Ndufs7 Chchd4 Vdac2 Pfkp Ralgapa1 Zdhhc14 Ndufb5 Ccser1 Mall Bag2 Ephb6 Ndufb9 Fbxw5
Cpt1b Pde2a Ankrd50 Mgat4b Polr2m Hoxc5 Oxtr Ech1 Sgcb Cox10 Atp8a1 Myo7b Ccnq Tmem109 Atp5f1d Atp5mk Slc25a35 Cimap1c Atp1b3 Mrpl13 Eps15l1 Atp5pd Cnot12 Ptgr2 Idh3b
Rnf212b Meox2 Ankrd34a Arhgef10 Tspan18 Homer3 Tmem11 Tmem35a Marchf5 Mrpl3 Kdg4 Gja1 Ano10 Adipoq Uqcrc1 Rflnb Ndufv3 Prnp Nudt5 Myo1c Clic5 Rcor2 Leng8 Socs5 Kcng4
Tmem45b Nrg4 Gyg1 Flii Ppm1m Tomm5 Ndufs4 Zdhhc2 Hccs Dync2i1 Pdgfd Nav1 Cav2 Stk39 Rps27a Nfu1 Tfb2m Phldb1 Rprml Parp6 Timm50 Pdk2 Diablo Sdhc Ndufb6
Trappc2 Ehd1 Gnpat Tshz2 Oaz2 Kcna1 Lamc1 Kcmf1 Nudt18 Pfkl Letm1 Arpc1a Mgll St3gal6 Sod3 Mrps6 Atp6v0e Osgep Gpr37l1 Cnnm2 Thra Lgals12 Pcdh19 Ndufv2 Mapk8ip3
Romo1 Aspa Hmgb3 Slc6a19 Sec14l1 Coa8 Rmdn1 Lix1l Bckdk Rabl6 Mrps2 Galnt18 Ushbp1 Kansl3 Atp5pb Snx21 Pts Laptm4b Mprip Sdhb Cs Epb41l1 Pald1 Pdha1 Ndufa12
Arhgef2 Igsf21 Bcs1l Npr1 Trib2 Ndufb4 Nudt14 Poln Rgl1 Vldlr Timp3 Dnaja4 Ptpn4 Nudt13 Asns Atp5me Tmem143 Rgl2 Mpdz Mpc1 Ube2o Kcna6 Stx6 Apmap Ndufs8
Glrx3 Megf8 Dot1l Sdhd Phb1 Ppp2r1a Arhgap20 Coq6 Tspan7 Zfp711 Stac2 Acot13 Supv3l1 Mrpl37 Arl2 Cuedc2 Mtch1 Psap Timm17a Sh3glb2 Ret Letmd1 Cspg4 Rasgrp3 Me3 Slc5a7
Arhgef15 Mlf2 Adig B3glct Cidec Septin8 Pabpc4 Nat8l Hspa12b G6pdx Clpb Cox6a1 Rrm2b Nkain1 Zfp532 S100a11 Ybx2 Ust Naa38 IFI27L2 Col4a2 Rcan3 Sumo2 Cdc42se1 Uqcr11
Sh3bp4 Eif4ebp1 Mrpl42 Tcf15 Slc19a1 Plekhm2 Ccdc85a Mrps30 Mllt6 Npepl1 Ndufa8 Rhoq Cd151 Lrrc8b Calcoco1 Gpx8 Phgdh Ptpn14 Ntan1 Abi3 Ophn1 Cenpb Echs1 Lrrc9 Lrch3
Enox1 Prpf40b Atp5mf Slc25a19 Cox7a1 Usp19 Capza1 Gys1 Tmem106a Spmip11 Timm21 Ruvbl2 Layn Btf3l4 Postn Tgfbr3 Ndufb3 Gramd1a Pparg Plxnd1 Xrcc6 Tmem50b Timm44 Sdha Ndufaf7
Prkaca Spire1 Agpat1 Atp10a Tbc1d20 Polr1d Prkce Camk1 Ccdc3 Ndufb7 Ccdc88c Mmachc Ppp1r1a Ptger3 Acadvl Slc27a1 Rgs18 Uqcc1 Gng11 Jak3 Ciapin1 Pmm1 Tax1bp3 Reep5 Rhoa
Map1lc3a Rala Mtss2 Sdr39u1 Stau2 Idh3g Sh3kbp1 Plin5 Fgf16 Tspo Dock9 Mbnl2 Klc1 Mrpl47 Ndufaf5 Adrb3 Man2a2 Nap1l4 Epb41l2 Kitl Uck1 Dcaf4 Git2 Nol3 Map4k4
Bcl7b B3galnt1 Tbkbp1 Kctd1 Slc25a51 Sh3glb1 Tspan15 Dennd5a Cds1 Alkbh7 Fgfr1 Uqcr10 Lias Spef1 Nf2 Ppp1r9b Cacna1a Fkbp9 Taldo1 Ndufb8 Radil Ints10 Npdc1 Dlst Slc25a36
Tmem242 Amotl1 Rnf7 Sparc Bola3 Palm Chchd7 Fabp3 Mef2d Nampt Fbln2 Pkm Pcgf2 Shc2 Dipk2b Mtg1 Ampd3 Snx17 Dctn5 Tmem255b Dlat Cdh13 Ndrg3 Mmaa Ubac1
SERHL2 Iscu Mtx2 Sort1 Slc2a4 Rabac1 Hk1 Itpk1 Hspg2 Tmem65 Cfap161 Ubqln4 Ptdss2 Ntrk2 Ptprm Rpe Tmed5 Dtnbp1 Azin2 Egfl7 Btnl9 Atp5f1c Zfp46 Uqcrb Inppl1
Col6a2 Micall1 Smyd4 Ankrd13a Ginm1 Ctsf Chchd3 Anxa5 Angptl1 Tsfm Arhgdig Pyurf Cfap410 Cox8a Baz1b Plcd3 Tomm40 Zdhhc17 Cox7b Hadha Pla2g7 Maf1 Esyt1 Sdsl Higd1b
Bbln Slc18b1 Ldhb Rgmb Abca7 Ndufa6 Fgf14 Dlc1 Txnip Trappc6b Cib2 Rtca Ube2m Slc12a2 Lmo1 Uqcrc2 Dync1li2 Dusp3 Ndufs5 Isca1 Serpinh1 Rims4 Ndufb10 Il10rb Vamp3
Ndufa5 Rps6kl1 Gsk3a Fry Ndufs3 Hadh Fnta Cox6b1 Cdsn S100a1 Itpripl2 Ndufs2 Oxct1 Ctsd Cycs Cox17 Rb1 Snrnp27 Gng7 Fkbp1a Mpc2 Dguok Gcsh Mmp28 Hspa12a
Tgfbr2 Dnajc15 Tdrkh Lpl Hdhd2 Plcb4 Ror2 Setd7 Apbb1 Cavin3 Dcbld2 Ccdc69 Oxnad1 Ppp2r5a Anxa6 Acaa2 Fzd4 Ric3 Ift22 Sparcl1 Scoc Rgs5 Afg3l2 Cox14 Pdhx
Ebf1 Cox5a Pycr2 Tspan5 Zdhhc1 Zmat5 Idh3a Plekha2 Mrpl30 Fars2 Cdk5 Kctd2 Mtres1 Tek Etfb Smim10l1 Slc6a8 Dipk1b Acyp2 Rtn3 Capns1 Dnajc7 Acadm Ormdl3 Tsc2
Padi1 Pde4a Cdkl3 Aspn Sgcd Txnrd2 Traf7 Aktip Ndufa13 Naa20 Cd300lg Idh2 Papolb Ptpru Cacna1c Plgrkt Six1 Cpne1 Bckdha Ndufa9 Ctbp2 Jcad Wasf2 S100b Emc2
Pygb Plcg1 Cav1 Ttc7b Dhrs7b Prmt2 Ndufs6 Klhl26 Plin4 Coq10a Ap1s1 Mff Asxl3 Ndufa3 Acads Prss36 Ano8 Adra1d Fut8 Hoxc4 Suclg1 Fmc1 Gnas Enc1 Syde1
Acsf3 Lama4 Gnai1 Mecr Sptbn1 Itih5 Ndufaf4 Tie1 Sucla2 Atp8b2 Msrb2 Pnldc1 Ndufv1 Kcnd3 Strip1 Mrpl10 Ankef1 Egln1 Ap4s1 Slc36a2 Ano6 Art3 Pomgnt1 Ehbp1l1 Slc25a34
Iqgap1 Csde1 Cdh23 Slc7a6 Col4a1 Rgcc Etfa Actr1a Etfrf1 Otop1 Atp2b4 Tlcd3b Lnpep Rtn4 Lyrm7 Gypc Rbms2 Apoo Micos10 Smpdl3a Mcrip2 Ptcd3 Ndufab1 Npc2 Cd320
Ncbp2as2 Kcnc2 Vegfb Mrpl4 Flot2 Fbh1 Arhgap1 Agtpbp1 Atpaf2 Galc Proca1 Cox7c Itga1 Dgat1 Zfta Cops9 Cdk16 Stom Arfrp1 Hibch Tecpr1 Uqcrh Heg1 Ndufb11 Ywhaq
Siva1 Rorb Gngt2 Cntfr Pnpla3 Ndufa1 Ndufa10 Slc24a3 Dmtn Syp Nxpe4 Gpr137 Sec61a2 Sgce Pbxip1 Coq5 Dld Pdhb Rbp7 4833439L19Rik Rxrg Afg1l Hdac2 Cox5b Arl4a
Qki Rragc Gatd3a Tafa1 Pgam1 Pdss1 Cisd3 Spg7 Tomm7 G6pc3 Pecam1 Pgk1 Comtd1 Msantd3 Syngr1 Tmeff1 Inpp5a Lynx1 Prex2 Necap2 Gpihbp1 Esrra Aifm2 Lrrc36 Trim3
Arfip2 Coq7 Auh Elmod1 Gstt4 Akt2 Gpx3 Hdac6 Prdx3 Cul9 Mrps33 S100a13 Egflam Gnpda2 Eif4e3 Camk2d Tns1 Tppp Anapc13 Mrps35 Immt Ank2 Sdr42e2 Nipsnap2 Ostf1
Slc1a5 Gars1 Slc52a2 Stk10 Tmem184b Abcc8 Cdk14 Trappc9 Foxred1 Slc25a20 Phactr2 Epn2 Cd36 Celsr3 Plaat3 P2rx6 Smim20 Vezf1 Poldip2 Crocc Arhgef28 Get3 Rhot2 Cavin1 Btbd1
Ndufb1

Down-regulated or lower (1121):
Slco2a1, Oaf, Fgfr3, Cptp, Sec22c, Slc33a1, Kyat1, Plekha6, Mreg, Pfkfb2, Prps2, Wdtc1, Errfi1, Ssr1, Cyp4v3, Tax1bp1, Dstn, Mpst, Slc35d2, Gss, Klhdc3, Ephx1, Apoe, Fgd6, Tm9sf3,
Psma5, Tedc2, Clptm1l, Akr1e1, Llgl2, Shroom2, Slc29a1, Hdlbp, Ak4, Sppl2a, Dtx3l, Man1a2, Gclc, Pex11g, Inpp5b, Manf, Eef1a1, Gstk1, Enpp3, Slc35b1, Hagh, Smoc1, Mospd2, Ninj1, Dazap2,
S1pr2, Dennd1b, Tm7sf3, Fip1l1, Srd5a2, Ap2m1, ZNF707, Sft2d1, Vkorc1, Txndc15, Cltc, Dus1l, Man2b1, Lgals8, Kdf1, Ncoa2, Adap2, Galt, Invs, Lmbrd2, Cdk5rap3, Slc7a2, Gata4, Yipf5, Mip,
Atp13a3, St3gal3, Hspa5, Slc35f2, Il1rap, Tfpi2, Asic5, Pcbd1, Ppat, Cdh2, Dhcr24, Mgst1, Tcf21, Olfm3, Slc25a13, Paqr7, Rabl3, Echdc2, Enpp1, Gldc, Tmie, Lman1, Shfl, Zkscan1, Nherf1,
Lurap1l, Arsa, Tacr1, Ddt, Sepsecs, Psip1, Snap29, Tprkb, Arhgef5, Vcpip1, Sema4a, Adh7, Hmgcs2, Copz1, Chst13, Tm6sf2, Prdx4, Mpv17l, C2cd2l, Pid1, Ptdss1, Agmo, Sntb1, Vamp8, Acmsd,
Cyb5r3, Pter, Izumo4, Ipmk, Kmo, Tor2a, Psen2, Stau1, Gpat2, Cd82, Prkcz, Atg3, Uggt1, Prkd3, Tgfa, Slc16a10, Nqo2, Msra, Blvrb, C8g, Hsf2, Pdcd6ip, Paip1, Macroh2a1, Gzf1,
Pomp, Rab32, Tuba1c, Ethe1, Atp13a1, Mttp, Prdx1, Tmem62, Ociad2, Pgm3, Tmem220, Sat2, Lactb, Slc31a1, Dap, Ascc3, Rmnd5a, Txn1, Ddx19b, Dnajb11, Acy3, Cmtm6, Blmh, Fam234b, Abhd17c,
Sugct, Naprt, Slc26a4, Scarb1, Idh1, Scnn1a, Rab8a, Oit3, Nectin1, Stt3a, Amt, Spsb2, Erap1, Adh5, Fggy, Rnf144b, Idi1, Polr1b, Srp72, Sumo3, Ralgps2, Ehd3, Tmem59, Tgds, Acy1,
Grhpr, Kdelr2, Tango2, Tnfaip8l1, Tmem102, Ern1, Suox, Stbd1, Cdk18, Impa1, Hspb8, Nup155, Hacl1, Cldn12, Atp1a1, Ikbkb, Afmid, Morf4l2, Afp, Cryz, Dnajc22, Tmbim6, Treh, Foxo3, Col18a1,
Card6, Lpin2, Rnf149, Ebpl, Rufy3, Sec11a, Dpp9, Sall1, Psmc6, Slc19a2, Trabd, Masp1, Dnase2a, Vcp, Ppp2r5e, Ttc7, Tm9sf2, As3mt, Gimd1, Slc35e3, Rcl1, Glrx, Cpox, Plscr2, Reep6,
Tm7sf2, Arfgef1, Tpmt, Rnf181, Fads6, Acbd5, Lig3, Slc68a1, Sil1, Spint2, Man1b1, Tmem86b, Hgf, Fgf1, Fmo5, Mcfd2, Magt1, Rmi2, Noxa1, Tars1, Cab39l, Hebp1, Ttc23, Rbp4, Nudt1,
Ireb2, Hspa13, Scyl3, Man1a, Tceal8, Abhd3, Tmem214, Ostn, Slc27a2, Rassf5, Mb21d2, Elmo3, Rad23b, Ahcy, Prodh, Dpyd, Tmem97, Psmd12, Slc13a3, Ncald, P2rx4, Txnl1, Sec31a, Dpy19l1, Zc3h18,
Xylb, Abhd14b, Erp44, Slc25a21, Nsmf, Mink1, Psmd2, Pgap6, Osgin1, Cd164, Sgms2, Colec12, L2hgdh, Sack1h, Pyroxd2, FTL, Necab1, Nedd1, Arf1, Ctdsp1, Sec61b, Sec63, Cap1, Crb3, Ei24,
Pxmp2, Tmem176b, Plxnb2, Ddost, Zfp445, Gne, Fam91a1, Alg6, Hook2, Usf3, Ece1, Lepr, Hykk, Jpt2, Orm1, Acsm5, Lcp1, Aifm3, Gfra1, Kyat3, Ttpa, Nsun2, Cnpy3, Nucb1, Mgmt,
Pik3ap1, Ccdc107, Slc66a1, Aldh8a1, Rarres1, Slc23a2, Selenop, Arfgap2, Tle5, Pcsk7, Eefsec, Myo1e, Nmi, Cpt1a, Akr7a5, Arel1, Hyou1, Ubxn8, Os9, Bnc1, Pdia4, Calr, Fndc3a, Glo1, Aldh2, Rmdn2,
Ikbke, Prrc1, Amacr, Gpr180, Hacd3, Nfxl1, Shld2, Thnsl2, Lgr4, Pxylp1, Map7, Mast3, Cgn, Dennd5b, Cmbl, Fads1, Ccdc28a, Slc25a10, B2m, Cp, Eps8l2, Bmp2, Eaf1, Hsp90b1, Gapvd1,
Gsdmd, Lap3, Dnase2b, Rassf3, Glt1d1, Mthfd1, Sec62, Nectin3, Clcn2, Nucks1, Scly, Sephs2, Acsl4, Upb1, Kif13b, Galm, Dpy19l3, Mtfr1, Slc25a47, Tmem219, Ehf, Srd5a1, Fads2, Clu, Ccs,
Ppib, Clmn, Sar1b, Nsdhl, Serpinf1, Abcg2, Psmf1, Ell2, Tmem243, Pcdh1, Srpra, Ghrl, Slc6a13, Itch, Acp1, B4galnt1, Smagp, Cep170b, Eva1a, Atf5, Xrcc5, E2f1, Slc37a4, Pdia3, Ptpn6,
P4hb, Phactr4, Gchfr, Kcnn2, Rab43, Actr2, Dnmbp, Slc35d1, Rabggta, Skic8, Wwc1, Rnf103, Tstd1, Xpot, Slc45a3, Bphl, Pemt, Erbb3, Mob3b, Pik3c2g, Dglucy, Pard3, Slc16a2, Mocos, Pgghg,
Trip4, Larp4b, Nit1, Tfr2, Ubxn4, Ptprf, Nhsl3, Hook1, Iqgap2, Lss, Maob, Nr1h3, Plxnb1, Fah, Lin7a, Plbd2, Il18, Dera, Gcat, Erg28, Slc39a11, Alg11, Atp7b, Scp2, Wbp1l,
Snd1, Nono, Cadm1, Aldh7a1, Ddi2, Gdap2, Tymp, ADH1C, Mtnr1a, Enpep, Tmed7, Preb, Selenoo, Clcc1, Atxn7l3b, Ugp2, Epb41l4b, Herc4, Serpinc1, Fndc4, Igsf11, Alcam, Ipo8, Stard4, Herpud1,
Naa60, Lman2, Cyb5a, Pnpo, Cradd, Man2a1, Chac2, Decr2, Rnf217, Ranbp10, Ube4a, Sardh, Zdhhc6, Aspscr1, Pdia5, Spryd7, Ugdh, Asl, Glud1, Lactb2, Scfd1, Marveld3, Spcs2, Nhsl1, Atrn,
Myo6, Stx5a, Dhx36, Lypla1, Mogs, Retsat, Sec61a1, Lypla2, Zfp622, Stmp1, Shmt1, Hmgcl, Srr, Scrn2, Drg1, Paqr9, Pi4k2a, Sdr42e1, Lcat, Fpgs, Myo1b, Fn1, Txndc5, Ikbkg, Ip6k2,
Tenm3, Rdh16, Dtnb, Rdx, Irf5, Serping1, Dnase1l3, Ube2l6, Cpq, Wasl, Wrnip1, Tex2, Rnf130, Zmpste24, Gamt, Epb41l5, Sh3bgrl2, Ppp6r1, Qdpr, Nr5a2, Siae, Pls3, Depdc7, Csk, Mon2,
Galnt4, Ppip5k2, Rnf214, Furin, Cnksr3, Arsg, Psmd11, Sc5d, Fuca1, Atp8b1, Josd2, Pdia6, Fam47e, Mkrn2os, Zfyve1, Mims2, Slc25a45, Nans, Rps27l, Sec23a, Mis12, Abhd2, Tor1a, Ttll4, Wdr81,
Azin1, Slc25a15, Mysm1, Mindy1, Lpcat3, Gfer, Fdps, Tram2, Hmgn5, Fpgt, Stard10, Pgap1, Nfyb, Prlr, Slc2a9, Fgf21, Gramd1c, Edem1, Plcl2, Cbs, H13, Usp10, Psmd1, Hs6st1, Slc35a3,
Qsox1, Aldh16a1, Prelid1, Scap, Sowahb, Gas2, Umad1, A4gnt, Pon1, Vtn, Igfbp4, Ufm1, Ssr3, Anpep, Cct8, Rpl36al, Hoga1, Iah1, Acsl5, Sirt7, Dcdc2a, Pdzd8, Dcaf11, Retreg2, Atf6,
Esrp2, Daglb, Gigyf2, N4bp2, Ibtk, Plxnc1, Edem3, Shroom1, Cideb, Sebox, Insig2, Aldh1l1, Phyhd1, Sdc1, Tiam2, Glyctk, Angptl3, Dhrs1, Ccnf, Lonp2, Gpt, Dpagt1, Pecr, Thtpa, Stard5, Metap1,
Amfr, Adk, Tram1, Zfp706, Asb13, Sec16b, Adi1, Syvn1, Bmp10, Gstt1, Ca8, Adh4, Slc46a1, Osbp, Abat, Nkx2-9, Ca5a, Atp11c, Arhgap42, Prpsap1, Surf4, Fkbp8, Mtmr4, Sec16a, Mrnip,
Abcc3, Exph5, Gpsm2, Paqr3, Mif, Fam20a, Prpf19, Nadsyn1, Aldh4a1, Marf1, Rbks, Rabgap1l, Arl5a, Minpp1, Bdh2, Ripply1, Dnajb12, Dixdc1, Sqstm1, Mia2, Akr1a1, Sumf1, Rdh10, Gngt1, Nxpe2,
Serinc5, Thoc5, Gsr, Rcbtb1, Pafah2, Fam149a, Prxl2c, Nab1, Acox1, Fbxw9, Cars1, Chn2, Tbccd1, Tgif1, Tkfc, Spink5, Rora, Tmem167, Rxra, Slc25a37, Inpp5f, Avpr1a, Kpna2, Cdc50b, Cfap20,
Golga7, Fam114a1, Kynu, Cfh, Twsg1, Il6ra, Tmem254, Elovl1, Aldh9a1, Lamp2, Esrp1, Ormdl2, Tmem82, Marchf8, Canx, Osbpl3, Tmem205, Mtarc2, Mfsd1, Dpp3, Trh, Nit2, Yme1l1, Spata3, Uso1,
Slc39a14, Acsf2, Fyb2, Rarres2, Ndst1, Capn8, Crebl2, Sptbn2, Bst2, Sgpp1, Sult1a1, Ptprk, Cxxc5, Hgs, Eprs1, Chid1, Cyp51, Tmem150a, Ttc6, Dpp4, Mydgf, Slc39a8, Suclg2, Tmem19, Ptprd,
Slc16a7, Tor1aip2, Hdac11, Arhgef37, Rhobtb1, Sun3, Necap1, Fchsd2, Mtus1, Epn1, Larp1, Creld2, Aup1, Epha1, Ctso, Dnajc3, Shmt2, Derl2, Gbf1, Slc5a1, Nipal1, Gch1, Smap2, Sord, Slc17a8,
Baiap2, Gpx1, Tafa2, Hpse, Dars1, Aars1, Abcc2, Bcar3, Atg9a, Dsg2, Pcyt2, Abhd18, Man2b2, Gramd2b, Creg1, Klc4, Macir, Cyb5b, Cmtm8, Fam8a1, Patj, Samd8, Pctp, Ldlr, Zdhhc9,
Hsd17b7, Ebp, Slc16a12, Cblc, Ddx1, Hmbs, Gorasp2, Rnf13, Mbd1, Smim22, Rnh1, Tpk1, Mlxipl, Ctsl, Srp9, Cmas, Kdelr1, Parva, Camk2n1, Lama1, Crot, Gprin3, Golgb1, Ctsh, Cd302,
Cfb, Sdc2, Polr3a, Fkbp11, Zfp385b, Mgat1, Mafg, C1rl, Tmem125, Rnf169, Ndfip1, Slc44a4, Rpn2, Pm20d1, Rnase4, Dhcr7, Dhfr, Comt, Aamp, Cd1d1, Ugt3a1, Smpd2, Als2, Sphk2, Nbr1,
Aldh1b1, Lzts3, Ggact, Chst4, Garem1, Slc25a22, Selenos, Zbtb44, Ccdc25, Sec23b, Papss2, Sod1, Nrn1, Khk, Cald1, Rdh11, Edem2, Dqx1, Fnip2, Tspan31, Arhgef26, Nox4, Hpgd, Whamm, Itm2b,
Tbcel, Cdc50a, Tmem183a, Ifih1, Myh7b, Pxmp4, Pgpep1, Cyp27a1, Mthfs, Rhpn2, Grpel2, Gpc4, Rai14, Klhdc7b, Gstz1, Shpk, Rnf128, Prr16, Fam107b, Pals2, Spc24, Mocs1, Parp9, Sqle, Ganab,
Mal2, Cacul1, Nadk2, Ttc17, Tlcd2, Serp1, C2cd2, Slc66a2, Kif21a, Faah, Skp1, Lclat1, Lpgat1, Rhod, Atp2b1, Hsd3b7, Dnajb9, Vnn1, Reps2, Baiap2l1, Mvb12a, Spns1, Msrb1, Rnf114, Igsf5,
Strbp, Gcc2, Lrrc3, Vps4b, Casp7, Lrrc42, Apoc1, Alad, Ttyh2, Tmed4, Esd, Tlcd4, Taok3, Wnt2, Ptprj, Hsd11b1, Acot12, Vps37b, Soat2, Sh3d19, Rpn1, Slco2b1, Copb2, Dhtkd1, Atg5,
Sel1l, Msmo1, Gpld1, Ero1b, Plcxd2, Scrn3, Gmfg, Chsy3, Bche, F7, Gclm, Gnai3, Copa, Rida, Got2, Tmem176a, Iqcn, Aqp11, Abca1, Ap3m1, Arhgap6, Tm9sf1, Il22ra1, Tbrg1, Elovl3,
Spata13, Arhgef19, Prrg2, Gcdh, F8, Nars1, Sec24a, Gpt2, Ap3b1, Mgat2, Srp68, Gnpnat1, Larp1b, Pttg1ip, Acox2, Rrbp1, Eif2d, Pdcd6, Smarca2, Eci2, Lysmd3, Clec1b, Tst, Nipsnap1, Map3k21,
Acaa1a, Sltm, Hsd17b11, Sec24d, Cnnm1, Mettl26, Btd, Evi5, Mylk, Sfxn2, Mia3, Smim14, Pigt, Cers2, Il13ra1, Sorbs2, Ccl25, Ndrg2, Rtp3, Chuk, Snap47, Ggcx, Pgrmc1, Stap2, Bmp1,
Cadps2, Cpn2, Klhl3, Anxa13, Arcn1, Sqor, Habp4, Erlin1, Gprc5c, Plekhg6, Slx9, Galk1, Desi1, Rnf123, Lgals9, Myrf, Vapa, Ddah1, Prpf18

Study: GSE255432
